# Tcfap2c (DataSet_11_157)

Organism: Mus musculus
Source: KnockTF
Method: differential expression after knockdown or knockout of a transcription factor or cofactor; direction is not given

Most changed genes, in the source's order (500):
Rhox5, Fmr1nb, Pnma5, Efhc2, Rian, Slc38a4, Nxf3, Nudt12, Bcap29, Mirg, S100a6, Wfdc2, Coxfa4l3, Tfap2c, Dazl, Ufsp2, Timm8a2, Hormad1, Hunk, H2-T13, Steap1, Rhox13, Fkbp6, 2210409E12Rik, Calml4,
Meg3, Sycp3, Klhl13, Gpat2, Nxt2, Ddx4, T, Dsp, Stk31, Fst, Tenm4, Zfp229, Nefm, Crabp1, Khdc3, Suclg2, Psma8, Ccdc160, Mael, Ak4, Reep1, Lgals3, Slc25a31, Tcfl5, Sohlh2,
Ushbp1, Cdkn2a, Rnf17, Dppa3, Mst1, Ggt1, Hmga2, Gstk1, Ddit4, Cdc50b, Snx7, Pou4f2, Dmrt1, Wnk3, Smc1b, Plagl1, Slit2, Smad6, Pdha2, Eva1a, Pdgfrl, Bhmt2, Ca2, Rhox6, Frem2,
Plekhb1, Gng12, Slc6a15, Zfyve9, F3, Kctd15, Fam25a, Rasgrp2, Capn2, Pdcl2, Fos, Crlf2, Tatdn2, Spta1, Naa11, Dmgdh, E330020D12Rik, Hsf2, Rnd3, Piwil2, 4930526L06Rik, Eif2s3y, Tex11, Gca, Ak7,
Apoa2, Ninl, Chac1, Dner, Lefty1, Rmnd1, Alox5ap, Ca8, Serpinb1b, Dnmt3l, Lrrc15, Samd9l, Oas1a, Hmgn5, 1700001G11Rik, Lnx1, Lefty2, Bnip3, Tmem40, Stc2, Cldn7, Pygl, Gal, Zic2, Syce1,
Ocln, Ltk, Slc25a20, Pi4k2b, Aass, Mgarp, Serpinh1, Dynlt3, Pdzk1, Ina, Stag3, Pter, Ecscr, Tex14, St8sia1, Serpinb9b, Ido1, Fabp5, Txnip, Snord104, Ccl3, Tcp11l2, Pttg1, Dnajb13, Krcc1,
Rnf43, Ftx, Inhbb, Ubd, Krt7, Akr1b8, Ddx19b, Plce1, Arhgap44, Arrdc5, Siah2, Nrp, Clu, Efs, Col2a1, Pdp1, Tinagl1, Tdrkh, Krt18, Zp1, Fggy, Amfr, Mthfd2l, Miso1, Gpatch3,
Pcsk1, Ttc29, Acrv1, Foxd1, Mst1r, Ldha, Galnt9, Stx7, Ica1, Sstr2, Vmn1r53, AU023762, Gna14, Lama1, Jak1, Enkur, Osm, Rbx1, Pmp22, Fat1, Trim63, Matn3, Pla2g12a, Rad51c, Col9a2,
Efemp1, Rhox9, Pdk4, Phlda2, 2410124H12Rik, Cpeb1, Msl3, Cxcl2, Gpr34, Rasa3, Fads6, Myh3, Col4a2, Cachd1, Frmd4a, Aurkc, Ahi1, Arhgef26, Ahsg, Spin4, Actr3b, Qser1, Mia, Hesx1, Hook1,
D130020L05Rik, Zfyve16, Ccdc3, Cnn2, Trpm1, Serpine1, Notum, Mex3b, Nap1l3, 1700042O10Rik, Rhbdd1, Pfn2, Znfx1, Tex15, Gadd45a, Mettl15, 2810047C21Rik1, Serpina3m, Mlf1, Ccdc25, Pcdhgc4, Nenf, Saa3, Btla, Gch1,
AU015836, Kcnq1ot1, Heca, 2900005J15Rik, Trim54, Mpp4, En2, Zbbx, Arhgap30, Trib3, Parp12, Gpr83, Ckb, Rab18, Gtsf1, Bbs9, Snhg26, Kcnk6, Ctnnal1, Slc4a2, Nedd1, P4ha1, Id3, Irgm1, Tgfbr3,
Sp5, 1700086O06Rik, Gm11944, Ttc21b, Prdm1, Slc30a4, Fermt3, Ankrd35, Cntnap4, Impact, Macrod1, Scn2b, Nmb, A930013F10Rik, 4930417O22Rik, Cidea, Usp25, 9430069I07Rik, Pdzrn4, Cbr3, Ahcyl1, Tnfrsf21, Pgm1, Gyg1, Txndc16,
Fstl1, Tgm2, Spem1, Pld4, Ppargc1b, Itm2a, Il12rb1, Satb1, Dnajc6, Tns3, Lhpp, 4931406H21Rik, Egln3, Ankrd50, Casq2, Btg2, Fn1, Rbm28, Etnk1, Cdhr1, Aga, Bst2, Sik1, Wnt11, Mep1b,
Zdhhc2, Lamb2, Chst5, Mobp, 4930447C04Rik, Dusp9, Mmp13, Cdx1, Ptprj, Mat1a, Ebf1, 5730507C01Rik, Lrrn4, Sprr2d, Krtap4-16, Ubxn7, Trim2, Hspa4l, Asrgl1, Nod1, Col10a1, 4930483O08Rik, Irak3, Homer2, Rex2,
Rdh11, Pitx2, Zfp12, Tmppe, Iqcc, Lrcol1, Tnip2, Tbc1d24, Aldh1b1, Ctnnd2, Cd24a, Rcn3, Slc27a2, Pbx3, Glra2, Spryd7, M1ap, Cyp2d12, Trmt44, Sfrp2, Laptm4b, Tekt5, Smtnl1, Zfp658, Nubpl,
Gabre, Lat, Nat2, Pglyrp1, Clmb, Nampt, Gins2, Clec4f, Cep72, Slc12a8, Dclk3, Gng10, Vwf, Sgk3, Gclm, Pepf, Ovgp1, Rfx4, Prtg, Vpreb1a, Cyp3a16, Spmip6, Whrn, Scgb3a1, Tbcel,
Rbm4b, Nnat, Cdc5l, Spats1, 4930412C18Rik, Xaf1, Lpar4, Epgn, Tmem181a, Gm8709, Sh3bgrl, Aard, Scn4b, Larp1b, Epha4, Shroom1, Pdlim4, Klhl23, Cda, Zfp560, Ccnd1, Hcrtr2, Islr2, Dancr, Bhlhe40,
Aplnr, Cnga2, Fam169b, Pla2g5, Tagln2, C920006O11Rik, Drc12, Tsacc, Dpp4, Tusc1, Popdc3, Tmtc4, Stxbp5, Cox7c, Tyw2, Ivns1abp, Prps1l1, Ppp1r14a, Zfp423, Mrps21, Frmd4b, Twist1, Dlk1, Antxr2, Sos2,
Glrx3, Otop3, Cnot6l, Otx2, Slc67a1, 4933408J17Rik, Map3k7cl, Slc22a2, Dennd4a, Ano4, Zfp775, Zfp653, B3gnt5, Cd2, 5730409E04Rik, Ifnz, Tmem70, Chd3, Csrp3, Igsf11, Cpn2, Npr1, H2-Q2, Slc11a1, Liph,
Cyp4x1, Scd2, Snapc5, Mir1949, Olig1, Sash3, Ncmap, Slc24a3, Crmp1, Pmel, Khdrbs3, Cplx3, Shf, Rhoc, Gopc, Zfp704, Ptbp3, Klhl42, Cryz, Usp54, Abca3, Dab1, Akap7, Baz1a, Ccdc150
